Gene set: Innate T-Cell Rejection Allografts GSE131179 1
Species: Homo sapiens
Database: Enrichr library RNAseq Automatic GEO Signatures Human
Study: GSE131179
Set type: genes differentially expressed between conditions of a GEO RNA-seq study

Up-regulated or higher (250):
AC005077.14, AC006509.7, AC007326.1, AC008746.5, AC012314.1, AC012314.2, AC012314.3, AC012314.4, AC012314.5, AC012314.6, AC090958.5, AC112497.1, AL513122.1, ALDOA, ALG12, ANO7L1, ANXA9, AP1M2, AP2A2, APC2, APCDD1L, ARAF, ARGFXP1, ARHGEF10L, ARL4D,
ASMTL, ATG4D, ATP6V0A4, ATP6V1C2, B3GNT7, B4GALNT3, B9D1, BCAS3, BCKDHA, BCR, BRF1, BTBD2, C18orf32, CA2, CACFD1, CASP9, CCDC183, CCDC24, CD320, CDH12P2, CDH16, CDK18, CDK3, CHERP, CLN3,
CLSTN1, COG7, COMT, CRY2, CSTPP1, CTDSP1, CTNNA1, CTNS, CUL7, CYP46A1, CYS1, DCTN1, DEAF1, DGAT1, DHX30, DMRTC1B, DMTN, DPY19L2, DYNC2I2, DYRK1B, ELMO3, EMC10, EMX1, EMX2, ENPP7P4,
ERBB2, ESRRAP2, EXOC3, FAM153B, FAM234A, FAM27B, FBN3, FBXW4, FCSK, FGF23, FGFRL1, FN3K, FOXP4, FXR2, GAPDHS, GATA3, GGT7, GLG1, GLIPR1L1, GNA11, GOSR2, GPR146, GPRC5C, GRWD1, GS1-124K5.10,
GSK3A, GTF3C5, GYS1, HIP1R, HMBOX1, HSD11B2, HSPA1A, HSPA1B, IGHVII-30-43, IGSF22, IGSF8, INPP5J, JMJD8, KIF13B, KIF1C, KLHL26, KRABD3, KREMEN1, LARGE2, LLGL2, LLNLF-173C4.2, LLNLR-285B5.1, LRP5, LSS, MAGED1,
MAPRE3, MARCHF10, MCMDC2, MED16, MED24, MINDY1, MMP15, MRPL38, MT-ATP8, MTFP1, MTRNR2L11, MVK, MYH14, NDUFA9, NDUFB7, NHLRC4, NOX1, NPIPB11, NPPA, NPRL3, NUDT14, OPN1SW, PACSIN2, PAK4, PAK6,
PCGF2, PCP2, PEX14, PEX6, PGAP3, PICK1, PIGQ, PIK3R2, PLA2G4F, PMF1, POMT1, PPP2R1A, PRCC, PRDM7, PRRG2, PRSS42P, PSKH1, PSMC1P1, PTCHD3P1, PTDSS2, PTOV1, PXN, RAB17, RAB40B, RAB40C,
RAD23A, RHBG, RHCG, RNF40, RP11-113D6.10, RP11-12A20.6, RP11-168A11.4, RP11-250H24.2, RP11-28B23.1, RP11-478C6.6, RP11-513O17.1, RP11-514P8.6, RP11-572P18.1, RP11-690G19.4, RP11-694I15.7, RP11-777B9.5, RP4-798A17.5, RPS18P9, RPS28P7, RPS9P1, RPSAP70, RTL8B, RTL8C, RXRA, SARS2,
SCAMP4, SCNN1B, SCNN1G, SERINC2, SGF29, SGTA, SH3GL1P3, SLC22A23, SLC25A23, SLC27A4, SLC35A4, SLC4A1, SLC4A2, SLC4A9, SMIM5, SNAP47, SNRPCP3, SNRPN, SNX15, SPATA25, SPG7, SPSB4, STAC2, TACC2, TAF6,
TMC2, TMEM129, TMEM63B, TMEM88, TMEM94, TMPRSS2, TOM1, TRAPPC9, TRIP6, UBA1, UPF1, USP2, USP22, USP5, VAV2, VWA7, WDR24, WDSUB1, WDTC1, XXCOS-LUCA11.5, ZDHHC1, ZER1, ZNF212, ZNF76, ZNF821

Down-regulated or lower (250):
RP11-61N20.3 FAM241A EEF1A1P19 CTC-260F20.3 ZNF655 LIN28A NBPF11 AC008132.13 WDR75 GATC RPL7L1 RP11-762I7.5 PMS2P5 HHLA1 RPL3P2 RUMY4 NBEAL1 ZNF890P P2RX5-TAX1BP3 ZNF548 ARHGEF6 FKBP9P1 RP11-435I10.4 ITGA4 UBA2
RP11-75L1.2 EME1 MMACHC JAKMIP2 HAUS3 RDH16 WDR82 JAK2 CFLAR CH17-5A7.1 C1DP1 ADH1A NR3C1 JSRP1 RP11-693N9.2 ZNF578 GSG1 CPED1 HRH4 SLC38A9 ASB3 GS1-114I9.3 RASSF3 ARL2-SNX15 CIROZ
GNL3 BTN3A2 CTRC BLOC1S6 CTB-50E14.5 RP11-124D2.7 RP11-261C10.7 IQCJ-SCHIP1 SRSF2 USPL1 MKRN1 RP4-669L17.8 FCF1 ZNF189 KCNB1 RP11-468E2.2 KCNMA1 VWFP1 RP11-411B6.6 RP11-49K24.6 C2orf68 SPCS3 XXBAC-BPG246D15.9 RP11-500M8.7 THAP12
CTD-2021A8.3 STK4 FAM3C2P SULT1B1 NKAPD1 RP11-452N17.1 ESCO2 MTRNR2L6 TRIM27 LLNLF-187D8.1 ZNF227 HLA-DQA1 ZNF766 MTCO2P12 DNTTIP2 HSPE1-MOB4 TMEM212 CFAP54 CTD-2370N5.3 AC007192.4 BMAL1 RP11-691N7.6 RP11-641D5.1 CTD-2192J16.22 METTL2A
LARP7 GASK1B NDUFC2-KCTD14 SOX11 SMIM31 NAV3 BUB3 MRPS17P1 FTO LGALS8 RPL17-C18orf32 NFE2L3P1 SULT1A4 TDG CTD-2369P2.10 WDPCP RPS9 AL590235.1 SNX22 GABPB1 AC009060.2 BLOC1S5-TXNDC5 MORC4 ESCO1 EIF1AXP1
GBP4 DLEC1 KPNA5 RP11-315D16.2 H2BC12L RPL36A-HNRNPH2 NBPF9 RP11-550F7.1 GOLGA8S RP11-10O17.1 EFCAB3 DOCK5 DDX55 RBMXL1 RPS10-NUDT3 SHLD2P1 ZNF26 SAG RP11-468E2.4 SYNJ2BP-COX16 KCNA2 NIBAN1 RP11-307A17.2 GSAP POLR2B
AC129492.1 SEL1L3 CTD-3214H19.4 MGAT4C CYP4F30P ITGB1P1 CHN1 RP11-274B21.3 RBM8A GTF2E1 TP53INP1 PLK2 HMGB1P5 CD47 NPHP3-ACAD11 DDX18 NKX6-2 AC017081.3 HDAC9 TPM3P9 HLA-K ZC3H11B CNOT2 CLECL1 REXO1L1P
SLX1B SRSF7 PARP15 RPAP2 RP11-162P23.2 PPP1R14BP3 SLC18A1 EEF1A1P13 NME7 CTD-2583A14.9 LDLRAD2 MSL2 AC004813.1 RHEBP2 CCSAP RP11-408P14.1 SRP72 NAP1L1 DPPA4 DDX20 RAB30 RP11-113I24.1 LRIF1 RP11-574K11.31 EEF1A1P11
PMS2P7 GRAMD4P3 RP11-47I22.4 RP11-234B24.6 CCDC170 RASGRP3 MTND4P24 FFAR2 FSIP2 AC017081.1 MEF2C RBBP4 RNF19A MDM4 NEDD4 MTRNR2L4 LRRC37B HPS5 TMEM182 RP11-153M7.3 CCDC152 LENG9 CYSLTR1 TVP23C-CDRT4 RP11-474G23.1
GPR176 REL SPCS2P4 DENND6A RP11-321N4.5 SHISA9 LINC01347 RNF125 MIPOL1 POLR2J2 EEF1A1P12 ORC6 KCTD20 TMEM45A GUSBP2 CICP3 RNASEK-C17orf49 AC104534.3 DDHD1 PHKG1 MCOLN2 MTCYBP18 CDKAL1 IL13RA1 RP11-1035H13.3
